Organism: Homo sapiens
Source: Enrichr library LINCS L1000 CRISPR KO Consensus Sigs
Set type: genes differentially expressed after knockdown, knockout, mutation or overexpression of the named gene
Resource: https://maayanlab.cloud/sigcom-lincs/#/Download

Up-regulated or higher (244):
CAV1 SPRY1 DEFB1 TM7SF2 ALDH3A2 SC5D LTA4H ITPR1 AIM2 SOX11 KDM6A OLFML2A POSTN GRK5 PBX3 ELOVL5 COL5A2 AFF1 TRPS1 PGC CD163 SERPINA1 ACSL4 HNMT TENM3
TASOR2 PTGER3 MT1E PIK3C2A NPTN CELF2 NFKBIE ARHGEF6 PLOD2 ACSL1 PCLAF MPPED2 FASTKD3 SPTSSA INHBB CTSH PNMA2 ADAM10 ATP6V0E2 DUT IL6ST ITIH2 CAMK1 CXCL10 EML4
B4GALT1 TRIM22 ASPN MAFB ECHDC3 ECHDC2 SERPIND1 ID2 HSD17B6 LYN GBP2 FRS2 FGG CAPRIN1 NFAT5 PPL NIPBL TRIO SAA4 MTUS1 WWC3 ARHGAP29 UBA6 ZNF281 SFTPB
TMEM126B DPYD NRIP1 FZD6 TENT4A ELP1 KPNB1 AKR1C2 COL15A1 SQLE MAPK14 RTL8C SPIN1 PLS3 NRP1 MPZL2 CITED2 ADGRL2 GPR37 SCARB2 LMO3 KIF14 FGA SLC35G2 PDE8A
NDFIP1 PRKAR2B CD55 LIMCH1 PEG10 ELOVL2 ARG2 RGCC PPIG MAN2A1 RGS5 ZMIZ1 TNFAIP8 KTN1 ZEB1 DLC1 CLIP1 CALR OSMR ABAT CANX FNDC3B SCG2 ARL6IP5 ORM1
EIF4G1 SLBP EREG NBPF10 ARMCX2 FGB SENP6 LEPROT ASPH DKK1 ZNF43 CDA ANXA1 PHACTR2 TTR F3 SRSF1 TUT4 MECOM EXOC5 ADAM9 RERE HHEX SIRT3 ANKRD10
ANXA3 AMBP SMCHD1 CNN3 USP6NL TNFSF10 PLIN1 USP34 KLF7 CHP1 EFEMP1 FOXO1 KANK1 TLR4 CD14 HSPE1 CTNND1 MCFD2 SMARCA1 BAG2 GALNT2 ID1 CFI RAB23 IGF2BP3
RBP4 RDX KIF5B IGFBP5 HIPK3 BCL6 ADGRF5 GNAS MS4A4A ACTB F13A1 ALB CHI3L1 ARHGEF12 CD164 TKT SERPINA3 SDC2 EMC2 LRRFIP1 LY96 ANKRD17 GPATCH8 LMAN1 NAV2
ME2 SLC5A6 MEIS2 FLT1 MGP HACD3 NNT ISOC1 CBX6 NINJ1 EMP1 TGM2 FAM3C ACSL3 CLDND1 ABCA1 PCDH17 AHCYL1 FCGR2A KCNJ2 NCK1 WFDC2 CPE VTCN1 GC
CADM1 PEG3 PALMD VSIG4 NPEPPS DLG1 LRIG1 CLEC2B SLC16A1 LSM5 COPS2 GLUL ATAD2 RAD51C PDZD2 APOH CD93 LMO2 SELENOP

Down-regulated or lower (250):
ABCG2, ACE2, ACP5, ADAMTS1, ADAT1, ADO, AEBP1, AGR2, AGTR1, AKR7A2, AKR7A3, ALDOB, AMDHD2, ANO10, ANXA13, ANXA6, AQP1, AQP3, ARPC4, ASS1, ATF4, ATF5, ATP2A3, BAMBI, BAX,
BCAS1, BHLHE41, BICC1, BIRC2, BIRC3, BUD23, CA2, CAMP, CASP10, CDC20, CDC42, CDH1, CDH17, CEACAM5, CEACAM6, CHAC1, CHMP4A, CIRBP, CLCA1, CLIP2, CNTN1, COG7, COL11A1, COPS7A, CPA3,
CREB3L1, CRIP1, CRISP3, CRYAB, CRYM, CSTA, CTSW, CXCL3, CXCL5, CXCL8, CYBA, CYC1, CYP3A5, CYTL1, DACH1, DDIT4, DES, DKK3, DNAJC12, ECM1, EEF1A2, EEF1D, EIF1AY, EIF4EBP1, EIF5A,
ELF3, EPCAM, ESRP1, FA2H, FAR2, FBLN5, FCGBP, FERMT1, FEZ1, FGFR3, FLNC, FSCN1, FST, FXYD2, FXYD5, GAPDH, GAS6, GBA3, GCNT3, GMDS, GNPTAB, GPM6B, GPX2, GREM1, GRWD1,
GSTZ1, HACL2, HEPH, HMGCS2, HSD17B2, HSD17B8, IFI35, IFI6, IKBKE, IL6R, INAVA, INHBA, ITGB4, ITM2C, JCHAIN, KDM5D, KLF6, KRT19, KRT20, LCN2, LEFTY1, LGALS1, LGALS4, LMCD1, LTF,
LY75, MAGEA3, MAGEB2, MAL, MAP4K4, MAP7, MCUR1, MFAP3L, MGAM, MIPEP, MLF1, MMP1, MSMB, MUC13, MUC2, MUC5AC, MUC5B, MYCL, MYO1D, MYRF, NANS, NCALD, NDNF, NDRG1, NDUFB7,
NEFH, NKG7, NLRP2, NPIPB3, NQO1, NTRK2, NTS, OLFM4, PBLD, PCTP, PDGFRA, PDK4, PDZK1, PDZK1IP1, PIP, PIP4K2C, PLP1, POF1B, PRKACB, PROM1, PRR5, PRUNE2, PSMB8, PSMB9, PTGDS,
PTPRCAP, PUF60, PYCARD, PYGB, QPCT, QPRT, RAP1GAP2, RARRES1, RCN1, REG1A, REX1BD, RGS1, RNF125, RNF187, RPS4Y1, RUNX3, S100P, SDC1, SERPINB5, SERPINB6, SERPINE2, SI, SIRT5, SLC12A2, SLC16A6,
SLC1A1, SLC25A46, SLC26A3, SLC27A2, SLC3A1, SLC44A4, SLC4A4, SLC5A1, SLC67A1, SLC6A8, SMARCD2, SNCA, SORL1, SPINK4, SPINT2, SPON1, SRGN, SRPX, STEAP1, STK10, TAPBP, TARP, TCF21, TCN1, TECR,
TENT5C, TFF1, TFF3, TIMP4, TKTL1, TM4SF20, TNFRSF14, TNIP1, TNNT1, TOX3, TPM2, TRH, TRIM14, TRPA1, TSPAN1, TSPAN8, TUBB2A, UGT2B28, UROS, USH1C, VCAM1, VIM, VNN1, WFDC1, XPNPEP1

Set: GALE
